Organism: Homo sapiens
Source: Enrichr library RummaGEO DrugPerturbations 2025
Set type: genes differentially expressed after treatment with a drug or compound
Resource: https://rummageo.com/

Up-regulated or higher (1081):
AARS1 ABCA3 ABCC3 ABCD4 ABHD15 ABHD4 ABITRAM ABLIM3 ABO ACAD10 ACCS ACD ACE ACKR3 ACOT1 ACOT11 ACP5 ACRBP ACSS3 ACTC1 ACTMAP ACTR8 ADAM22 ADAMTS13 ADAMTS2
ADAMTS7 ADAMTSL4 ADAP2 ADCY4 ADCY6 ADGRA2 ADGRB1 ADGRB3 ADGRG1 ADHFE1 ADM2 ADPRH ADPRHL1 ADTRP AFF3 AFG1L AGAP2 AHNAK2 AHRR AIFM3 AJM1 AJUBA AK3 AK8 AK9
AKAP3 ALDH1L1 ALDH1L2 ALDH2 ALDH3B1 ALDH3B2 ALDH5A1 ALDH6A1 ALOX12B ALOX5AP ALPK1 AMIGO1 AMIGO2 AMY2B ANGPTL7 ANK2 ANKEF1 ANKH ANKMY1 ANKRD6 ANKRD63 ANKS1B ANKS6 ANO9 ANXA4
AP3S2 AP5B1 APCDD1 APOBEC3F APOL6 ARHGAP25 ARHGAP30 ARHGAP40 ARHGDIG ARHGEF1 ARHGEF2 ARHGEF37 ARHGEF40 ARHGEF6 ARMC9 ARPIN-AP3S2 ARRDC2 ARRDC3 ARRDC4 ARSD ARSG ASAH1 ASB13 ASIC4 ASNS
ASS1 ATF3 ATOH8 ATP6V1E2 ATP9A ATXN7L3B B3GNT9 BACE1 BBOF1 BBS1 BBS9 BCAS3 BCL2L11 BDKRB2 BEAN1 BEND6 BEST1 BET1L BIVM BKGD BLOC1S5 BMF BMP1 BTBD2 BTF3L4
BTN3A1 C16orf96 C1QTNF1 C1QTNF6 C1RL C2orf15 C2orf72 C3 C3orf18 C5 C6orf132 CACNA2D4 CACNB3 CACNG6 CACNG8 CADPS CALCB CALCOCO1 CALML6 CAMK2A CAMK2B CAMKK1 CAMKK2 CAMTA2 CAPN9
CARD9 CARS1 CATSPERG CBFA2T3 CBLN3 CBX6 CBX7 CCDC122 CCDC149 CCDC158 CCDC174 CCDC188 CCDC191 CCDC27 CCDC30 CCDC57 CCDC78 CCDC92 CCDC97 CCL28 CCNI CD22 CD8A CDK19 CEACAM19
CEBPG CELF5 CELF6 CERS2 CES2 CES3 CFAP157 CFAP263 CFAP54 CFAP73 CFH CHAC1 CHD6 CHMP4C CHORDC1 CHST10 CIBAR1 CIMAP1B CITED2 CIZ1 CLDN1 CLDN15 CLIP3 CLSTN3 CNMD
CNOT12 CNRIP1 CNTD1 COL11A2 COL20A1 COL4A3 COL6A3 COL7A1 COLGALT2 COXFA4L2 CPE CPLANE2 CPQ CPT1A CPT1B CPZ CRACDL CRBN CRTAP CRTC1 CSF1 CSNK1A1 CTBS CTF1 CTNNA2
CUL7 CUX1 CXCL1 CXCL16 CXCL2 CXCL3 CXCL8 CYB5D2 CYBRD1 CYFIP2 CYP1B1 CYP27A1 CYP2U1 CYP4V2 CYS1 CYSRT1 DBH DCAKD DCP1B DCST2 DDIT3 DDIT4 DDR2 DDX60 DENND10
DENND2B DENND2D DENND6B DEPTOR DGLUCY DHRS3 DIRAS3 DMPK DMRTA2 DMTN DMWD DNAH5 DNAH9 DNAI4 DNAJC4 DOC2A DPEP2 DRAM1 DRC7 DRC8 DTX3L DTX4 DUOX1 DYM DYNC2I1
DYSF EBF4 ECM2 EDARADD EEF2 EEIG1 EFHC1 EFNA1 EIF2AK1 EIF2S3 EIF4B EMILIN1 ENDOD1 ENTREP1 EPAS1 EPHA10 EPHX1 EPHX2 EPRS1 ERAP1 ERBB3 ERFE ERMAP ESRP1 EVC2
EXD2 EXOC4 EXTL1 EZH1 FAM107A FAM107B FAM120AOS FAM149A FAM149B1 FAM153A FAM219B FAM228B FAM234A FAM240B FAM53B FAM78A FAXC FBLIM1 FBLN5 FBLN7 FBXL20 FBXL8 FBXO25 FBXO32 FBXO41
FBXW4 FGF12 FGF17 FHIT FIBCD1 FKBP9 FLCN FLRT1 FLT3 FLYWCH1 FMNL1 FOXP1 FOXP2 FRAT1 FREM1 FURIN GAA GAL3ST4 GALNT17 GALNT5 GAREM2 GARS1 GASK1B GATAD1 GBP1
GCC1 GDF15 GDF6 GFI1 GFPT1 GGA1 GGACT GGT7 GID4 GIT1 GJA9 GJD3 GLI1 GLI4 GLMP GLT8D2 GLTPD2 GLYAT GNG13 GOLGA1 GPC4 GPCPD1 GPER1 GPNMB GPR108
GPR153 GPR78 GPRC5C GPRIN1 GPT GPT2 GPX8 GRAMD4 GRB10 GRIN3B GSAP GTPBP2 H2AC25 H2AC6 H2BC5 H4C15 H6PD HBP1 HDAC5 HERC6 HERPUD1 HEY1 HGFAC HGSNAT HHIPL1
HHIPL2 HKDC1 HLCS HOXB9 HRK HS1BP3 HS6ST1 HSPA12A HYDIN IARS1 ICA1 ICAM1 IDNK IDUA IFI16 IFIT1B IFIT2 IFIT3 IFRD1 IFT140 IGFBP3 IGFN1 IL13RA1 IL18R1 IL20RB
IL6 INAVA INCA1 INHBC INHBE INPP5B INPP5J INSR IQCE IQCN IRAK1BP1 IRF2BP2 IRF2BPL IRF5 IRS2 ISM2 ITFG1 ITGB4 ITIH4 ITPKB ITPRIP JAG1 JAM2 JDP2 JHY
JOSD1 JPH2 KAZALD1 KCNC3 KCNG1 KCNH8 KCNJ5 KCNMA1 KCNS1 KCTD13 KCTD15 KCTD18 KDM4A KDM4B KHNYN KIAA0319L KIAA1614 KIF26B KIZ KLF11 KLF15 KLF18 KLF4 KLF9 KLHDC7B
KLHL12 KLHL24 KLHL3 KLHL30 KLHL5 KRABD2 KRCC1 KRT80 KRT83 KRT86 KSR2 L3MBTL4 LAMP1 LAMP3 LARS1 LCN2 LGALS3BP LGI4 LGR6 LHFPL3 LHFPL6 LHX1 LINGO1 LMNB2 LMNTD2
LMO4 LOC102724428 LOC102724560 LOX LOXL4 LPO LRATD2 LRP10 LRP11 LRP5 LRRC14B LRRC37A3 LRRC41 LRRC51 LRRC56 LTB4R LTBP3 LURAP1L LYPD1 MACROD2 MADCAM1 MANBA MANEAL MANSC1 MAOB
MAP2K5 MAP2K6 MAPK13 MAPK8IP2 MAPRE2 MARS1 MARVELD1 MDFIC MDGA1 MEGF6 MEGF8 MELTF MFSD6 MID2 MIMS2 MINDY1 MIOX MKNK2 MKX MMP1 MMP11 MMP14 MMP24 MNT MOAP1
MOCOS MORN1 MRAS MRC2 MROH6 MROH7 MSR1 MSRB3 MTHFD1L MTHFD2 MTHFR MTURN MUC20 MUTYH MVB12B MXI1 MYCBPAP MYCL MYL5 MYLK3 MYLK4 MYO15B MYO18B MYO1D MYO1E
MYO3A MYOM3 MZF1 N4BP2L1 NALF1 NARS1 NATD1 NBR1 NCAM2 NCK2 NCOA7 NDRG1 NEBL NEIL1 NEK11 NEK9 NFE2L1 NFE2L2 NHLRC1 NICN1 NINL NIPAL2 NKAPD1 NLGN3 NLRP1
NLRP4 NLRP6 NLRX1 NMRK1 NOX4 NPIPA2 NPIPB2 NQO1 NR0B2 NREP NRG2 NT5DC1 NTN3 NTN4 NTNG2 NUB1 NUPR1 NXPH3 NXPH4 OBSL1 OGDHL OLFML2A OPN3 OPRL1 OR4N2
OSBPL1A OSCAR OTUD1 P2RX4 P4HTM PABPC1 PABPC1L PACS2 PAPPA2 PAQR6 PARD3B PARP3 PARP6 PARVA PARVG PATJ PATZ1 PBLD PCDHGA2 PCK2 PCNX2 PCYOX1L PDCD4 PDCD7 PDGFB
PDGFD PDGFRB PDIA2 PDZK1IP1 PERP PGAP2 PGAP3 PGAP4 PGCKA1 PGPEP1 PHF10 PHF21A PHGDH PHYKPL PIGV PIGZ PIK3R2 PITX2 PKP2 PLA2G4C PLCB2 PLCD1 PLCD3 PLD3 PLEKHB1
PLEKHG4B PLSCR4 PLTP PLXDC2 PLXNB1 PMEPA1 PNKD PNPLA7 PNRC1 POLR3D POU5F1B POU6F1 PPAN-P2RY11 PPL PPM1H PPP1R21 PPP1R3E PRAP1 PRDM5 PRELID3A PRKCSH PRKD1 PRKG2 PROCA1 PROS1
PROX1 PRR23A PRR36 PRSS16 PRSS27 PRSS37 PRX PSAT1 PSD4 PSG5 PSG8 PSKH1 PSPH PTGES PTGIS PTH2R PTK2B PTPN18 PTPN9 PTPRJ PXK PYCR1 PYGB PYROXD2 R3HDM2
RABL2A RABL2B RAD51D RALGDS RARA RARG RARRES1 RARRES2 RASD2 RAVER2 RBCK1 RBM39 RCAN2 RCBTB2 RELN RERG RETREG1 RETREG2 RFLNB RFPL2 RFXAP RGL3 RGS12 RHBDD1 RHOBTB1
RHOQ RHOU RIMBP3 RIMS1 RINL RIOK3 RIPK1 RIPK3 RIPOR2 RNF144B RNF170 RNF39 RNF41 RORC RRAGB RSPH1 RSPH3 RTL6 RUNX2 RUSF1 RXRA RYR2 S100P S100PBP SAA2
SALL4 SAMD10 SAMD11 SAP30L SARS1 SAXO2 SBK1 SCN2B SCN4B SCN9A SCRN3 SDC3 SEC63 SEL1L3 SEMA3B SEMA3G SEMA6D SERPINA3 SERPINA5 SERPINF1 SESN2 SETDB1 SETDB2 SEZ6L2 SFTPD
SGPL1 SH3KBP1 SH3YL1 SHBG SHC3 SHMT2 SIAE SIRT5 SIX5 SLC13A5 SLC16A13 SLC16A5 SLC16A8 SLC16A9 SLC1A4 SLC1A5 SLC22A15 SLC22A23 SLC24A1 SLC25A23 SLC25A34 SLC26A1 SLC26A11 SLC29A3 SLC2A10
SLC2A11 SLC34A3 SLC35E2B SLC35F6 SLC37A1 SLC39A11 SLC3A2 SLC41A3 SLC43A1 SLC48A1 SLC6A9 SLC7A11 SLC7A5 SLC7A7 SLCO3A1 SLFN5 SLIT3 SLPI SMAD6 SMAD7 SMC1B SMIM1 SMIM14 SMOX SMPDL3B
SNTB1 SNX33 SOCS2 SOD2 SPACA9 SPAG17 SPATA6 SPATA7 SPDYE4 SPECC1 SPEF2 SPEG SPNS3 SPON2 SPTB SPTLC3 SPX SQSTM1 SRCIN1 SRD5A1 SRMS SSMEM1 SSTR5 ST6GALNAC2 ST6GALNAC3
STAC STAC3 STC2 STEAP3 STIM1 STK24 STK32A STK4 STPG3 SULT1C4 SUN3 SYNPO SYT1 SYT12 TACC2 TAPBPL TARBP1 TAS1R3 TAS2R3 TBC1D9 TBKBP1 TBL1X TBX1 TBX15 TCEA1
TCP11 TCP11L2 TCTA TCTN1 TECTA TEF TENM1 TES TFAP4 TGFB1I1 TGFBI TGIF1 THBS2 THBS3 THEM5 THNSL2 THRA THSD7A TIMP4 TIRAP TK2 TLCD2 TLDC2 TLN2 TLR7
TM6SF1 TMCO4 TMEM116 TMEM117 TMEM127 TMEM129 TMEM143 TMEM150A TMEM150C TMEM184A TMEM253 TMEM254 TMEM260 TMEM266 TMEM268 TMEM8B TMIE TMPRSS3 TMPRSS6 TNFAIP2 TNFAIP3 TNFRSF9 TNRC18 TNS2 TOX2
TPCN1 TRAF1 TRAPPC9 TRIB1 TRIB3 TRIM16 TRIM17 TRIM25 TRIM29 TRIM4 TRIM41 TRIM56 TRIOBP TRMT9B TRO TRPA1 TRPC1 TSC22D3 TSEN15 TSKU TSNARE1 TSPOAP1 TTC12 TTC17 TTLL1
TTLL3 TTLL6 TXNIP TXNRD1 TYSND1 UBA7 UBAP1L UBL4B ULBP1 ULK1 ULK2 UNC5B USP19 USP20 USP30 USP40 USP51 VASH1 VAV2 VEGFA VGLL4 VHL VILL VIPAS39 VIPR1
VLDLR VMAC VPS41 VPS9D1 VSIG10 VSIG2 VSTM5 WARS1 WDR31 WFIKKN1 WWC3 XBP1 XKR5 XPC XPOT YARS1 YJEFN3 YPEL4 ZBED3 ZBTB42 ZBTB47 ZC3H6 ZCCHC7 ZER1 ZFAND3
ZFP14 ZFP2 ZFP41 ZFP62 ZFP69B ZFP90 ZFTA ZFYVE28 ZKSCAN2 ZKSCAN3 ZKSCAN7 ZMAT1 ZNF16 ZNF214 ZNF233 ZNF248 ZNF251 ZNF277 ZNF282 ZNF302 ZNF319 ZNF333 ZNF334 ZNF337 ZNF33B
ZNF343 ZNF362 ZNF395 ZNF396 ZNF425 ZNF436 ZNF446 ZNF469 ZNF496 ZNF497 ZNF512 ZNF516 ZNF517 ZNF521 ZNF546 ZNF554 ZNF608 ZNF629 ZNF641 ZNF7 ZNF705G ZNF717 ZNF740 ZNF76 ZNF777
ZNF785 ZNF835 ZNF853 ZNF862 ZSWIM5 ZXDC

Down-regulated or lower (751):
CDCA2, TPX2, LTV1, PKM, ZWINT, NCAPG2, RAD51AP1, CORO1C, UBE2N, EED, UNKL, GPRC5A, IVNS1ABP, PYDC1, FGF5, HNRNPAB, COTL1, SYT9, PSMD1, MTF2, PLEKHB2, LRRC8E, TBC1D31, PCDH18, FIRRM,
ECM1, ANKRD1, HBEGF, ATAD2, AGFG2, YWHAZ, NRDC, SPDL1, H2AC11, LYAR, GALP, HNRNPR, RHPN2, TSLIG3A, NUP54, EID1, MTFR2, CDK2, NES, SUV39H2, CCNB1, INTS3, ACTL6A, MNX1, PPP6C,
BAG2, ACTN2, MIGA2, RECQL, TBC1D2, PROC, GFPT2, SLC29A1, POLR3G, IL11, RDH11, FAM111B, PARP1, ESM1, IMP4, EFTUD2, CIP2A, DOLPP1, F3, BCAR3, BCCIP, TNFRSF10D, FDFT1, HMGCS1, NPLOC4,
MACROH2A1, NOCT, SGK1, SLC25A13, NAP1L4, LRR1, BOP1, TNFRSF8, NOC3L, TARDBP, MCM3, SQLE, CDK1, HAUS8, COQ3, BZW1, NIP7, CNN1, PLA2G4A, CCN2, TERT, HIGD1A, YWHAQ, DDX55, CISH,
ARHGEF39, CDCA5, FASTKD5, SLC20A1, PNO1, ADAMTS6, FEN1, RRM2, PPM1K, DAZAP1, HMGB1, GPR3, MAPRE1, CENPI, SCFD2, EIF1AX, COL17A1, C5orf34, XPO6, VDAC1, SGO2, TPM3, SLC25A2, MRPL42, HROB,
MRTO4, NEURL1, DCAF15, SLC22A14, NIBAN2, DUSP5, SERPINE1, TARS2, MOGAT2, PAICS, STK17A, DBF4B, TRABD2A, CEP78, HNRNPL, PPIF, POC5, CLPB, STARD4, COX7A1, MEMO1, STXBP6, MAEA, GTPBP4, HAT1,
NUP35, RBM28, COL1A1, UCHL5, TOE1, SACK1D, SPDYA, CLUH, DDX24, ELAVL1, PIK3R3, PRSS8, PDSS1, NKX2-1, MTHFD1, CEP76, VRK1, KIF20A, ETV4, FOXRED1, MRE11, CEP72, POLE2, CALM3, DBR1,
ARL6IP1, ARTN, MB21D2, DHCR7, SH2D5, PSME3, PA2G4, EPHA2, RAB1A, DNAJC5, FKBP1A, CENPQ, PPEF2, IKBIP, SETD3, PNPT1, MMP1, CYB5B, XDH, MRPL35, GINS4, TAF5, PSMC3IP, NUF2, BLM,
STRIP2, GPATCH4, POLR1B, SKA2, UTP15, HSP90AA1, NANOS2, PRDX3, DSN1, HSPA4, ORC3, CDC45, MAP7D1, EXOSC2, MCCC2, ENG, GTF2A2, RCC1, PLEKHG3, KIFBP, FBXO5, TUBB4A, HEATR3, DLGAP5, LDHD,
RACGAP1, FANCG, HSPH1, CCDC70, AUNIP, MLLT11, DFFA, SPC25, TIGAR, HSP90AB1, SPTSSA, CNN3, SEH1L, RLBP1, NUFIP1, TFPI2, OR2L5, PSMD11, CYP11A1, CTNNAL1, DBF4, TSPAN13, CYCS, APLP1, DHCR24,
GINS1, MSH2, PSMD2, ELOVL3, PSMD12, WSB2, SYN3, ELAC2, MLC1, NKIRAS1, CKS2, HMGCR, DAW1, MIS18A, GSX2, ARF4, CAV2, PPP5C, GNPDA1, CCNA1, ERCC6L, LIG4, WRAP53, LHX2, ENOPH1,
UNG, RASL11B, UTP11, DSCC1, NPPA, EID2, CALR, FASTKD4, SLC25A15, SERPINB7, TUBG1, GNG10, HSD17B7, CLPTM1L, NUP93, ADRB2, DNAJB4, TUBB4B, MCM10, ABCB6, MTFR1, PRIM2, MON1A, PDGFC, TMOD1,
LAP3, RTEL1, SRSF1, NHERF1, SAPCD2, LUM, ECSCR, MMP19, RAB29, PLOD1, RAPGEF3, CAMK2N1, LMNB2, MMP10, MPV17L2, GTSE1, NUSAP1, MBIP, MYBL2, ITGB3BP, PBK, DPH2, CTNNB1, LRIG1, RRM1,
DKK1, PDIA4, CTSC, KIF11, CDCA8, WDR77, ALAS1, EID3, SNRNP48, GGCX, SACK1A, AKAP8, CCDC3, SRFBP1, CCDC86, TMEM138, C11orf24, SAR1A, ERCC2, GLO1, DDX11, SCNN1A, DNAAF5, RRAD, CACNG7,
SPARC, ERI1, CCNF, ELOVL6, PSMC4, SBSN, SOAT2, FANCA, HMX2, S100B, HSPA6, PPARG, C1orf141, THSD1, DNASE2B, ANPEP, TP53RK, DDN, FADS2, SLC38A3, SHMT1, ASF1A, CD68, SPACA6, NPR2,
KIF23, GNAI3, TRMT10C, KDM1A, NEFH, TONSL, TAF13, PPP2CA, CYP51A1, SRRT, HNRNPA2B1, SDC1, CENPK, SMG9, PMPCA, WDR33, PPP1R3G, TUBB2A, LMNB1, NYX, EIF5AL1, REC8, TBCD, AEN, FANCD2,
SEMA3E, CAVIN1, DDX46, FAM216A, PLK1, GPN3, C1orf159, MVK, NUDCD1, PGAM4, SMTN, LAMB3, EXO1, CENPN, TUBB6, ZCCHC12, TIMM17A, PSMD3, ADM, KRT6A, CD59, CFL2, KIF22, GMNN, TMEM126B,
ATG4A, EZR, FBXO43, DUSP4, PLIN3, RAD54L, INSIG1, TRA2B, ASMT, LDLR, PANK4, HJURP, EME1, HNRNPH3, TPST1, PGAM5, DHX15, EZH2, AP4B1, SLC6A18, PPP1CC, TGM2, GALNT18, NT5E, VTA1,
MAP4K2, XRCC3, TINAGL1, MAP2K1, PRPS1L1, KIF2C, IDI1, SLC25A44, CDC6, GRPEL1, USB1, FOSL1, BAK1, WDR62, NOL11, ANXA6, PSMB2, TENT5B, MARCHF3, SGO1, NME1-NME2, PRKCA, CGAS, MIS12, DHFR,
MCM5, XRCC5, PEX3, ADAMTS1, TAF1A, CDC25A, NUP88, C6orf141, AP1M2, MAFF, MPHOSPH6, CLDN11, CHAC2, FKBP4, HPRT1, REXO2, LETM2, TUBA1B, RELT, TAC4, SHCBP1, GNL3, GOT2, OGDH, PPIL1,
MCM7, GPRC5D, FGF1, C12orf60, LPL, TMEM167A, NUP85, TCP1, NUP107, TCOF1, ORC6, UBA3, MAD2L1, HSPA2, RBPMS2, MTA2, BORA, ZC3H7A, SLC2A3, EHD4, GSPT1, SNRPA1, MCM4, LRRC59, CDC25B,
AURKA, ZNF607, FGFBP1, TECR, TYMS, ACSL3, WDR75, ADORA2B, SORD, TXNDC5, GEMIN4, SFPQ, CHAF1A, CSE1L, SNAPC1, UACA, LETM1, RFC5, ALDH1B1, RBM14-RBM4, SKA3, DDX20, CENPO, PIF1, SRSF3,
PRC1, PCBP1, ANKLE1, SCD, CRABP2, EIF4E, CHORDC1, EGLN3, SPRED3, ERVV-2, PLAUR, RAD18, PRMT5, IL12A, NLGN2, CPA4, TRIP13, PLAA, JPT2, KLHL25, DNAJB5, METTL3, EFR3B, CHEK1, ZNF695,
CA2, AFG2A, EWSR1, MRPS25, ZNF738, CCND1, BUB1B, GAR1, KNSTRN, DEPDC1B, PPP2R3C, TRIM55, PFKP, PUM3, BTG3, CILP2, CCND3, NSUN6, PTCD3, PPFIA3, PPIAL4G, PPP3CA, PCOLCE2, UBE2V2, KCNK5,
VCP, MMP26, TLE3, TM4SF1, SPAG5, PROM2, ZWILCH, MPP3, RCL1, IPO4, NCAPG, GINS3, PCSK9, SRP9, EIF2S1, ALG8, GPR18, CARD10, HNRNPH1, SEMA7A, NRG1, HSP90B1, TIMM21, GABPB1, PPP2R1B,
POLA2, TROAP, MPP2, CHTF18, CCL20, FANCI, STIP1, DONSON, CCNC, MFSD2A, CRYZ, NUDT15, SLC17A9, ITPRIPL1, CDCA4, PPP2R2A, CCT6A, CHAF1B, TDG, TEX14, POLR2B, EIF2B5, TFB2M, TRMT6, UNC13D,
NARS2, VOPP1, LAPTM4B, TUBB3, P4HA1, CXCR4, TOB1, GREM1, CORO1A, SVIP, HMGA1, KIF4A, SELENOT, MAOA, SERPINB2, CTPS1, OPA3, POLR1A, GRB2, TDP1, CRY1, HAUS6, U2AF2, TNFRSF6B, MRPL49,
H2AZ2, BUB1, LAS1L, DCLRE1B, RBFOX3, ZNF680, NSUN2, RPL39L, WBP11, SSR3, MYCBP, SLC6A12, TMA16, LDHA, COQ10B, MYEOV, TRPM2, TIMELESS, EVA1A, COPB2, PRPF4, JMJD6, PLK2, BUB3, S1PR3,
ZNF101, AOX1, CRLS1, RRP15, RAD54B, SRGN, SLC25A19, BZW2, CWC25, TUBA1C, PTGES3, AJAP1, RFC3, DNAJB1, ZW10, CRCP, BAG3, PM20D1, POLE3, HHLA1, CCNA2, BIRC5, CABYR, LOC112694756, CENPH,
RAB1B, SERBP1, LMBR1, NCAPH, PPY, ACBD7, UAP1, CCDC77, ASF1B, SLCO5A1, MSMO1, ARSF, MORF4L2, HYLS1, WDFY4, ATAD3B, SLC45A3, GRWD1, MASTL, MTBP, LMOD3, TFRC, YARS2, GNB1L, CDC20,
EMP1

Set: GSE128730 4 V 5 NERATINIB HUMAN
Study: GSE128730
